Organism: Homo sapiens
Source: Harmonizome dataset Tahoe Therapeutics Tahoe 100M Perturbation Atlas
Set type: drug perturbation
Association: gene-drug perturbation associations by differential expression of gene following drug perturbation
Measurement: gene expression by RNA-seq

Increased expression (100):
FTH1 COL6A3 ERRFI1 ELL2 ARRDC3 NAMPT MYH9 HYCC1 ATP13A3 FLNA FAM13A KCNMA1 ITGA5 CTSB COL5A1 ZMIZ1 SLC4A7 CXCL8 PTBP2 MICAL3 KMT2E TRA2A ELF2 HOOK2 C1D
HUWE1 SHB JARID2 CDH11 PTPN12 BHLHE40 RNF145 TLN1 RBFOX1 TMSB4X SDK1 ANXA5 HNRNPA2B1 SMYD3 NRXN3 ITPR3 RASA3 COG5 TNIP1 ANO6 TPST1 RBM33 LAMB1 CALCOCO2 PUM1
SPTBN1 PDXDC1 SLC6A6 OGA SETD5 PUM2 CNOT4 SLC41A2 ANLN AVL9 FYN ANKRD17 NEDD4L PGM3 KDM3A CD44 KIDINS220 RPS2 ANKRD36 GNAI3 DCBLD2 PPIL4 GARS1 YTHDC1 KIRREL1
MSN ATP11B SFTPA2 BCAR1 FCHO2 GBE1 ATP2C1 POLR2B MARCHF6 YEATS2 GFPT2 MTREX PLEC SNX25 SBNO1 MAFF VCAM1 SET HIVEP2 TRIM44 POM121 NCOA3 YWHAE SLC5A3 HAPSTR1

Decreased expression (100):
- GAPDH (glyceraldehyde-3-phosphate dehydrogenase)
- MT2A (metallothionein 2A)
- VIM (vimentin)
- HLA-B (major histocompatibility complex, class I, B)
- TMSB10 (thymosin beta 10)
- TGFBI (transforming growth factor beta induced)
- B2M (beta-2-microglobulin)
- FN1 (fibronectin 1)
- TIMP3 (TIMP metallopeptidase inhibitor 3)
- TMEM158 (transmembrane protein 158)
- LOX (lysyl oxidase)
- ENO1 (enolase 1)
- TPT1 (tumor protein, translationally-controlled 1)
- ZC3HAV1 (zinc finger CCCH-type containing, antiviral 1)
- IGFBP3 (insulin like growth factor binding protein 3)
- SERPINE2 (serpin family E member 2)
- MARCKS (myristoylated alanine rich protein kinase C substrate)
- ACTG1 (actin gamma 1)
- CCNI (cyclin I)
- P4HA1 (prolyl 4-hydroxylase subunit alpha 1)
- TPM4 (tropomyosin 4)
- POTEF (POTE ankyrin domain family member F)
- SEC31A (SEC31 homolog A, COPII component)
- PRSS23 (serine protease 23)
- ASPH (aspartate beta-hydroxylase)
- P4HB (prolyl 4-hydroxylase subunit beta)
- ZMYND8 (zinc finger MYND-type containing 8)
- RAI14 (retinoic acid induced 14)
- PABPC1 (poly(A) binding protein cytoplasmic 1)
- AKAP12 (A-kinase anchoring protein 12)
- COL1A2 (collagen type I alpha 2 chain)
- VCL (vinculin)
- CALU (calumenin)
- PNRC1 (proline rich nuclear receptor coactivator 1)
- MAP1B (microtubule associated protein 1B)
- ADAM9 (ADAM metallopeptidase domain 9)
- FBXO11 (F-box protein 11)
- CBX3 (chromobox 3)
- S100A6 (S100 calcium binding protein A6)
- EGR1 (early growth response 1)
- PLOD1 (procollagen-lysine,2-oxoglutarate 5-dioxygenase 1)
- F3 (coagulation factor III, tissue factor)
- ANKRD12 (ankyrin repeat domain 12)
- AGAP1 (ArfGAP with GTPase domain, ankyrin repeat and PH domain 1)
- TFPI (tissue factor pathway inhibitor)
- HLA-C (major histocompatibility complex, class I, C)
- PHLDA1 (pleckstrin homology like domain family A member 1)
- RPS6 (ribosomal protein S6)
- ERO1A (endoplasmic reticulum oxidoreductase 1 alpha)
- PTMA (prothymosin alpha)
- RPLP1 (ribosomal protein lateral stalk subunit P1)
- YWHAB (tyrosine 3-monooxygenase/tryptophan 5-monooxygenase activation protein beta)
- RPL36 (ribosomal protein L36)
- PDLIM5 (PDZ and LIM domain 5)
- PKM (pyruvate kinase M1/2)
- NBEAL1 (neurobeachin like 1)
- SDC4 (syndecan 4)
- UBC (ubiquitin C)
- ERC2 (ELKS/RAB6-interacting/CAST family member 2)
- LGALS1 (galectin 1)
- HIP1 (huntingtin interacting protein 1)
- GNAS (GNAS complex locus)
- CLIC4 (CLIC family member 4)
- SPAG9 (sperm associated antigen 9)
- RAP1B (RAP1B, member of RAS oncogene family)
- NUCB2 (nucleobindin 2)
- PDE10A (phosphodiesterase 10A)
- RPL19 (ribosomal protein L19)
- QKI (QKI, KH domain containing RNA binding)
- TCF12 (transcription factor 12)
- TANC2 (tetratricopeptide repeat, ankyrin repeat and coiled-coil containing 2)
- FTL (ferritin light chain)
- GPC6 (glypican 6)
- AP3B1 (adaptor related protein complex 3 subunit beta 1)
- WAC (WW domain containing adaptor with coiled-coil)
- MAP4K5 (mitogen-activated protein kinase kinase kinase kinase 5)
- S100A9 (S100 calcium binding protein A9)
- RPL11 (ribosomal protein L11)
- RPS16 (ribosomal protein S16)
- IL6 (interleukin 6)
- BBX (BBX high mobility group box domain containing)
- RPL7A (ribosomal protein L7a)
- TAGLN2 (transgelin 2)
- CALM1 (calmodulin 1)
- PI3 (peptidase inhibitor 3)
- S100A10 (S100 calcium binding protein A10)
- NUCKS1 (nuclear casein kinase and cyclin dependent kinase substrate 1)
- PFN1 (profilin 1)
- BMPR2 (bone morphogenetic protein receptor type 2)
- PPIB (peptidylprolyl isomerase B)
- ZFAND3 (zinc finger AN1-type containing 3)
- CLTC (clathrin heavy chain)
- BSG (basigin (Ok blood group))
- MAP3K20 (mitogen-activated protein kinase kinase kinase 20)
- PDIA3 (protein disulfide isomerase family A member 3)
- KTN1 (kinectin 1)
- WDR45B (WD repeat domain 45B)
- ADAM10 (ADAM metallopeptidase domain 10)
- CHCHD2 (coiled-coil-helix-coiled-coil-helix domain containing 2)
- ARF4 (ARF GTPase 4)

Gene list: Diphenhydramine_SW 1088
Diphenhydramine perturbation in SW 1088 cell line (Tahoe Therapeutics)
